# ZNF408

Organism: Homo sapiens
Source: CM4AI KOLF21J CRISPRi Gene Perturbation Atlas, Harmonizome

Up-regulated genes (255):
VWA7, IL17RE, R3HDML, ADGRL2, CYP4A22, SFTA2, PCDH8, PTPA, FZD9, ITGA11, POU3F2, IGFL3, KCNC2, CTNS, PISD, FGL2, ARLN, MX2, CEP57L1, GPR179, SLC25A31, SRGAP2, GP1BB, PRRG1, HIGD2B,
ZAP70, CNGB1, TNFSF15, PTGDR2, FAM131C, ANKRD40, NGRN, SCEL, WFDC8, SPACA1, ASAH2B, LHFPL5, RPS17, TRPV3, PGR, GRID1, NAA15, TFEC, PHKB, ZPBP, SLC6A2, IL36R, EXTL1, CAMK2A, SLC36A2,
KBTBD11, NLRP3, CARD6, PKD1L3, AKR1C2, GNMT, MYOM3, LATS1, SNAP91, MAP3K7CL, TCF15, EFCC1, BUD31, GALNT16, HELZ, CSNK1A1, PCDHGA2, TMEM151A, BTNL3, HDAC2, C1orf146, RSAD2, GADL1, HAP1, RAVER2,
GPD1, CYLC1, GSG1, TDRD6, FBLN1, TULP2, ZIC1, OR52H1, LOC107986837, ZFP92, TRIM73, NUDT18, TLR5, RGS4, B4GALNT2, EPHA5, TMEM86A, SHCBP1L, NT5DC4, FAAH2, CHST7, SLC44A1, CRACDL, TGFBR2, IL4,
DRC1, VTA1, CTNNB1, PHF24, ADAMTS18, OR10AG1, C17orf100, JUND, GREM1, ABHD15, SCRT1, RNF227, SPATA45, ZNF530, RNF39, SLC9A4, C6orf15, RAPH1, EDN1, TLR8, PLPP1, ADAMTSL2, NFAM1, RILPL1, SGCA,
LIPK, SMYD4, LRRC25, MISP, A1CF, GRXCR1, COL19A1, LINC02798, MTNR1A, ZNF501, SNW1, INCA1, MORF4L1, GUCY2D, RAB7B, CCDC97, ZNF572, MRAS, DNASE1L1, OR2B6, CD19, PLIN1, GPRC5D, LGALS12, CRH,
PAK2, KCNK18, SIGLEC11, PIK3R6, ACKR5, SRARP, NARS2, SDK2, ANXA13, RNF225, ABCA1, OLIG1, BMP8A, NR5A1, CELA1, PARP1, GDF9, CYP26C1, PRPH, FAM180A, FCGR2B, PRB3, TECTB, MUCL3, ETFA,
POTEI, FAM81B, KRT15, BOLL, GPR35, MYLK4, RNF17, KDM4B, ICAM5, HCST, NACA2, LIMS3, PECAM1, OR4D2, PNLIPRP1, ZFAND3, GCN1, EPPK1, SIGLEC7, LELP1, PSMG2, PSME3, AKR1B15, PYHIN1, CHRNA7,
TEKTL1, POLR2M, PEAR1, MS4A4E, LMO1, ZBTB4, C10orf53, LPA, TMSB10, ENY2, ERICH6B, CLRN2, CTSA, NRSN1, BLNK, MAJIN, STING1, LST1, WDR64, UBE2D4, CIMIP6, SPATA46, LPAR5, BAIAP2, ABCA8,
NPFF, OR13A1, TRPM5, RHOBTB1, MEIOC, BMP8B, RALGAPA2, SMPD1, PSMA8, CD200R1, TTC29, HSPB2, TM4SF20, MGARP, SCARA5, TSPAN19, AGBL4, IRF7, PSPN, ZFP3, MRC1, CLCNKA, GANC, ACAP2, TMEM61,
ALX4, ANTXRL, PCDHB8, ZC3H11C, SLX1A
